Organism: Homo sapiens
Source: DSigDB
Evidence: expression signature from Connectivity Map microarrays

Down in HL60 cells (4):
WSB1, DCAF7, PSME4, LINC00273

Down in MCF7 cells (1):
CXCL12

Up in MCF7 cells (5):
DDIT4, IFIT1, IRF9, SLC7A11, TXNIP

Down in PC3 cells (8):
- BDNF (brain derived neurotrophic factor)
- CCN1 (cellular communication network factor 1)
- CCN2 (cellular communication network factor 2)
- COL5A2 (collagen type V alpha 2 chain)
- CXCL1 (C-X-C motif chemokine ligand 1)
- CXCL8 (C-X-C motif chemokine ligand 8)
- PLK2 (polo like kinase 2)
- TGFB2 (transforming growth factor beta 2)

Up in PC3 cells (5):
ANGPTL4, FABP4, KLF4, LPIN1, PLIN2

Compound: mifepristone
